# terguride-6473

Organism: Homo sapiens
Source: Harmonizome dataset CMAP Signatures of Differentially Expressed Genes for Small Molecules
Set type: small molecule perturbation
Association: gene-small molecule associations by differential expression of gene following small molecule perturbation
Measurement: gene expression by microarray

Increased expression (99):
- ADRA1A (adrenoceptor alpha 1A)
- ALLC (allantoicase)
- AMPD1 (adenosine monophosphate deaminase 1)
- APBA2 (amyloid beta precursor protein binding family A member 2)
- APBB2 (amyloid beta precursor protein binding family B member 2)
- BMP4 (bone morphogenetic protein 4)
- C1orf105 (chromosome 1 open reading frame 105)
- C8A (complement C8 alpha chain)
- CD34 (CD34 molecule)
- CD44 (CD44 molecule (IN blood group))
- CD58 (CD58 molecule)
- CDH6 (cadherin 6)
- CDK3 (cyclin dependent kinase 3)
- CHI3L2 (chitinase 3 like 2)
- CLEC7A (C-type lectin domain containing 7A)
- CMKLR2 (chemerin chemokine-like receptor 2)
- CYP4F12 (cytochrome P450 family 4 subfamily F member 12)
- DIO2 (iodothyronine deiodinase 2)
- DNAJB12 (DnaJ heat shock protein family (Hsp40) member B12)
- DUSP1 (dual specificity phosphatase 1)
- DYNC1LI2 (dynein cytoplasmic 1 light intermediate chain 2)
- EDRF1 (erythroid differentiation regulatory factor 1)
- EIF2AK1 (eukaryotic translation initiation factor 2 alpha kinase 1)
- EIF2S2 (eukaryotic translation initiation factor 2 subunit beta)
- EMP1 (epithelial membrane protein 1)
- EMSY (EMSY transcriptional repressor, BRCA2 interacting)
- EPM2A (EPM2A glucan phosphatase, laforin)
- ERO1B (endoplasmic reticulum oxidoreductase 1 beta)
- ESR1 (estrogen receptor 1)
- EXPH5 (exophilin 5)
- FADS2 (fatty acid desaturase 2)
- FGD1 (FYVE, RhoGEF and PH domain containing 1)
- FZD1 (frizzled class receptor 1)
- GFI1 (growth factor independent 1 transcriptional repressor)
- GOLGA8A (golgin A8 family member A)
- GP1BA (glycoprotein Ib platelet subunit alpha)
- GPM6B (glycoprotein M6B)
- GTPBP1 (GTP binding protein 1)
- H2AC4 (H2A clustered histone 4)
- HNF1A (HNF1 homeobox A)
- IFNA6 (interferon alpha 6)
- IGFBP5 (insulin like growth factor binding protein 5)
- IGL (immunoglobulin lambda locus)
- IKZF1 (IKAROS family zinc finger 1)
- IL18 (interleukin 18)
- IL36RN (interleukin 36 receptor antagonist)
- ING1 (inhibitor of growth family member 1)
- IRF4 (interferon regulatory factor 4)
- ITGB4 (integrin subunit beta 4)
- ITIH2 (inter-alpha-trypsin inhibitor heavy chain 2)
- KCNJ15 (potassium inwardly rectifying channel subfamily J member 15)
- KLK13 (kallikrein related peptidase 13)
- LAIR1 (leukocyte associated immunoglobulin like receptor 1)
- LAIR2 (leukocyte associated immunoglobulin like receptor 2)
- LIN7A (lin-7 cell polarity scaffold A)
- LMOD1 (leiomodin 1)
- MBD1 (methyl-CpG binding domain protein 1)
- MEFV (MEFV innate immunity regulator, pyrin)
- MGC2889 (uncharacterized protein MGC2889)
- MICOS10P1 (MICOS10 pseudogene 1)
- MST1 (macrophage stimulating 1)
- MUC2 (mucin 2, oligomeric mucus/gel-forming)
- MXD4 (MAX dimerization protein 4)
- NCKIPSD (NCK interacting protein with SH3 domain)
- NFIB (nuclear factor I B)
- NKX3-2 (NK3 homeobox 2)
- OR2B2 (olfactory receptor family 2 subfamily B member 2)
- PAWR (pro-apoptotic WT1 regulator)
- PCDHA5 (protocadherin alpha 5)
- PDE6B (phosphodiesterase 6B)
- PICALM (phosphatidylinositol binding clathrin assembly protein)
- PMFBP1 (polyamine modulated factor 1 binding protein 1)
- PPFIA3 (PPFI scaffold protein A3)
- PPP2R1B (protein phosphatase 2 scaffold subunit Abeta)
- PRIM2 (DNA primase subunit 2)
- PTPN1 (protein tyrosine phosphatase non-receptor type 1)
- PTPRN2 (protein tyrosine phosphatase receptor type N2)
- RARA (retinoic acid receptor alpha)
- RNF122 (ring finger protein 122)
- RTEL1 (regulator of telomere elongation helicase 1)
- RUNX1T1 (RUNX1 partner transcriptional co-repressor 1)
- SCNN1A (sodium channel epithelial 1 subunit alpha)
- SGCE (sarcoglycan epsilon)
- SNX13 (sorting nexin 13)
- SOS1 (SOS Ras/Rac guanine nucleotide exchange factor 1)
- SPOCK2 (SPARC (osteonectin), cwcv and kazal like domains proteoglycan 2)
- STAM2 (signal transducing adaptor molecule 2)
- SWAP70 (switching B cell complex subunit SWAP70)
- TAOK2 (TAO kinase 2)
- TNFRSF25 (TNF receptor superfamily member 25)
- TONSL (tonsoku like, DNA repair protein)
- TRIM2 (tripartite motif containing 2)
- TRIM29 (tripartite motif containing 29)
- TSKS (testis specific serine kinase substrate)
- UNC5B (unc-5 netrin receptor B)
- WAS (WASP actin nucleation promoting factor)
- WHRN (whirlin)
- YIF1B (Yip1 interacting factor homolog B, membrane trafficking protein)
- ZZEF1 (zinc finger ZZ-type and EF-hand domain containing 1)

Decreased expression (97):
- A4GALT (alpha 1,4-galactosyltransferase (P1PK blood group))
- ACAD10 (acyl-CoA dehydrogenase family member 10)
- ACADSB (acyl-CoA dehydrogenase short/branched chain)
- ADAM15 (ADAM metallopeptidase domain 15)
- AFAP1 (actin filament associated protein 1)
- ARMC6 (armadillo repeat containing 6)
- ASPN (asporin)
- ATP8B2 (ATPase phospholipid transporting 8B2)
- B3GALT4 (beta-1,3-galactosyltransferase 4)
- CD3D (CD3 delta subunit of T-cell receptor complex)
- CGA (glycoprotein hormones, alpha polypeptide)
- CLCN6 (Cl-/H+ antiporter 6)
- CLDN17 (claudin 17)
- CLEC16A (C-type lectin domain containing 16A)
- CLIC2 (CLIC family member 2)
- CLSPN (claspin)
- CYP26A1 (cytochrome P450 family 26 subfamily A member 1)
- DOK5 (docking protein 5)
- DSCAM (DS cell adhesion molecule)
- DYSF (dysferlin)
- EFNA3 (ephrin A3)
- ENTPD7 (ectonucleoside triphosphate diphosphohydrolase 7)
- EPB41L5 (erythrocyte membrane protein band 4.1 like 5)
- ERN2 (endoplasmic reticulum to nucleus signaling 2)
- FAM131A (family with sequence similarity 131 member A)
- FAM30A (family with sequence similarity 30 member A)
- FBXW7 (F-box and WD repeat domain containing 7)
- FURIN (furin, paired basic amino acid cleaving enzyme)
- GALK1 (galactokinase 1)
- GLI3 (GLI family zinc finger 3)
- GNG4 (G protein subunit gamma 4)
- GRPR (gastrin releasing peptide receptor)
- GTF3C5 (general transcription factor IIIC subunit 5)
- H3C11 (H3 clustered histone 11)
- HOXC10 (homeobox C10)
- INO80D (INO80 complex subunit D)
- IPO8 (importin 8)
- ITGA3 (integrin subunit alpha 3)
- KCNF1 (potassium voltage-gated channel modifier subfamily F member 1)
- KDM8 (lysine demethylase 8 (putative))
- KIF13B (kinesin family member 13B)
- KRT13 (keratin 13)
- LLPH (LLP homolog, long-term synaptic facilitation factor)
- MAP3K1 (mitogen-activated protein kinase kinase kinase 1)
- MAP3K8 (mitogen-activated protein kinase kinase kinase 8)
- MICAL3 (microtubule associated monooxygenase, calponin and LIM domain containing 3)
- MICALL2 (MICAL like 2)
- MTERF4 (mitochondrial transcription termination factor 4)
- MXD3 (MAX dimerization protein 3)
- NELL2 (neural EGFL like 2)
- NOS1AP (nitric oxide synthase 1 adaptor protein)
- NRSN2 (neurensin 2)
- OLFML2A (olfactomedin like 2A)
- ONECUT2 (one cut homeobox 2)
- OPA3 (outer mitochondrial membrane lipid metabolism regulator OPA3)
- OR2F1 (olfactory receptor family 2 subfamily F member 1)
- OR7E156P (olfactory receptor family 7 subfamily E member 156 pseudogene)
- P2RY1 (purinergic receptor P2Y1)
- PADI1 (peptidyl arginine deiminase 1)
- PAFAH1B2 (platelet activating factor acetylhydrolase 1b catalytic subunit 2)
- PGPEP1 (pyroglutamyl-peptidase I)
- PIM2 (Pim-2 proto-oncogene, serine/threonine kinase)
- PMCHL1 (pro-melanin concentrating hormone like 1 (pseudogene))
- PRDM14 (PR/SET domain 14)
- PRICKLE3 (prickle planar cell polarity protein 3)
- PRR7 (proline rich 7, synaptic)
- PRSS50 (serine protease 50)
- RELB (RELB proto-oncogene, NF-kB subunit)
- SCUBE2 (signal peptide, CUB domain and EGF like domain containing 2)
- SEMA4A (semaphorin 4A)
- SFRP5 (secreted frizzled related protein 5)
- SLC12A9 (solute carrier family 12 member 9)
- SLC26A2 (solute carrier family 26 member 2)
- STRA6 (signaling receptor and transporter of retinol STRA6)
- SUGP1 (SURP and G-patch domain containing 1)
- SULT1B1 (sulfotransferase family 1B member 1)
- TDRD7 (tudor domain containing 7)
- TICAM1 (TIR domain containing adaptor molecule 1)
- TMC5 (transmembrane channel like 5)
- TMEM212 (transmembrane protein 212)
- TMPRSS4 (transmembrane serine protease 4)
- TRAF2 (TNF receptor associated factor 2)
- TRAPPC14 (trafficking protein particle complex subunit 14)
- TTLL1 (TTL family tubulin polyglutamylase complex subunit L1)
- UBIAD1 (UbiA prenyltransferase domain containing 1)
- UPP1 (uridine phosphorylase 1)
- VPS11 (VPS11 core subunit of CORVET and HOPS complexes)
- WDR62 (WD repeat domain 62)
- WDR76 (WD repeat domain 76)
- ZCWPW1 (zinc finger CW-type and PWWP domain containing 1)
- ZNF204P (zinc finger protein 204, pseudogene)
- ZNF37BP (zinc finger protein 37B, pseudogene)
- ZNF480 (zinc finger protein 480)
- ZNF506 (zinc finger protein 506)
- ZNF586 (zinc finger protein 586)
- ZNF701 (zinc finger protein 701)
- ZNF747 (zinc finger protein 747)
